fenoterol-2378
Homo sapiens, Harmonizome dataset CMAP Signatures of Differentially Expressed Genes for Small Molecules

Set type: small molecule perturbation
Association: gene-small molecule associations by differential expression of gene following small molecule perturbation
Measurement: gene expression by microarray

Increased expression (99):
- ICOSLG (inducible T cell costimulator ligand)
- VCX2 (variable charge X-linked 2)
- AXL (AXL receptor tyrosine kinase)
- PDLIM7 (PDZ and LIM domain 7)
- CACNA1I (calcium voltage-gated channel subunit alpha1 I)
- MYO1B (myosin IB)
- RUNX1 (RUNX family transcription factor 1)
- SLC15A3 (solute carrier family 15 member 3)
- CUL4B (cullin 4B)
- FCGR2C (Fc gamma receptor IIc (gene/pseudogene))
- TRBC1 (T cell receptor beta constant 1)
- H2BC5 (H2B clustered histone 5)
- PAPSS2 (3'-phosphoadenosine 5'-phosphosulfate synthase 2)
- TMT1A (thiol methyltransferase 1A)
- SEL1L3 (SEL1L family member 3)
- PLA2G2E (phospholipase A2 group IIE)
- AREG (amphiregulin)
- GNG7 (G protein subunit gamma 7)
- GAS7 (growth arrest specific 7)
- LPAR2 (lysophosphatidic acid receptor 2)
- IL11 (interleukin 11)
- CFP (complement factor properdin)
- TREM1 (triggering receptor expressed on myeloid cells 1)
- GPR183 (G protein-coupled receptor 183)
- PLEC (plectin)
- GRIK5 (glutamate ionotropic receptor kainate type subunit 5)
- TNFRSF21 (TNF receptor superfamily member 21)
- FLRT2 (fibronectin leucine rich transmembrane protein 2)
- TBC1D17 (TBC1 domain family member 17)
- PLA2G7 (phospholipase A2 group VII)
- CD86 (CD86 molecule)
- TCTN1 (tectonic family member 1)
- BTF3P11 (basic transcription factor 3 pseudogene 11)
- CTNS (cystinosin, lysosomal cystine transporter)
- GNRH1 (gonadotropin releasing hormone 1)
- LPIN2 (lipin 2)
- TCF3 (transcription factor 3)
- APP (amyloid beta precursor protein)
- IL1RN (interleukin 1 receptor antagonist)
- BMPR2 (bone morphogenetic protein receptor type 2)
- WIPI1 (WD repeat domain, phosphoinositide interacting 1)
- ARHGEF3 (Rho guanine nucleotide exchange factor 3)
- CCNG2 (cyclin G2)
- GPR137 (G protein-coupled receptor 137)
- TYMP (thymidine phosphorylase)
- SLCO1C1 (solute carrier organic anion transporter family member 1C1)
- DOCK4 (dedicator of cytokinesis 4)
- CDC25C (cell division cycle 25C)
- TNFRSF12A (TNF receptor superfamily member 12A)
- SDC2 (syndecan 2)
- PLSCR1 (phospholipid scramblase 1)
- CD38 (CD38 molecule)
- ALDOB (aldolase, fructose-bisphosphate B)
- TLE3 (TLE family member 3, transcriptional corepressor)
- MRTFB (myocardin related transcription factor B)
- GNAO1 (G protein subunit alpha o1)
- HPSE (heparanase)
- LPAR6 (lysophosphatidic acid receptor 6)
- MX2 (MX dynamin like GTPase 2)
- FTH1P5 (ferritin heavy chain 1 pseudogene 5)
- PIPOX (pipecolic acid and sarcosine oxidase)
- ZNF177 (zinc finger protein 177)
- HYAL3 (hyaluronidase 3)
- PDLIM2 (PDZ and LIM domain 2)
- IL10RA (interleukin 10 receptor subunit alpha)
- PTPRB (protein tyrosine phosphatase receptor type B)
- KDM7A (lysine demethylase 7A)
- REPS2 (RALBP1 associated Eps domain containing 2)
- KCNAB3 (potassium voltage-gated channel subfamily A regulatory beta subunit 3)
- ARL4C (ARF like GTPase 4C)
- THBS1 (thrombospondin 1)
- POLR2L (RNA polymerase II, I and III subunit L)
- STS (steroid sulfatase)
- SNAPC5 (small nuclear RNA activating complex polypeptide 5)
- SAT1 (spermidine/spermine N1-acetyltransferase 1)
- ROCK2 (Rho associated coiled-coil containing protein kinase 2)
- RASAL1 (RAS protein activator like 1)
- CA9 (carbonic anhydrase 9)
- PLSCR3 (phospholipid scramblase 3)
- ST14 (ST14 transmembrane serine protease matriptase)
- FTH1 (ferritin heavy chain 1)
- KYNU (kynureninase)
- PPP1R16B (protein phosphatase 1 regulatory subunit 16B)
- HLA-DRA (major histocompatibility complex, class II, DR alpha)
- GNG11 (G protein subunit gamma 11)
- PBXIP1 (PBX homeobox interacting protein 1)
- NEK3 (NIMA related kinase 3)
- ARRB2 (arrestin beta 2)
- TBC1D19 (TBC1 domain family member 19)
- TNFAIP6 (TNF alpha induced protein 6)
- KIF3C (kinesin family member 3C)
- CSF2RA (colony stimulating factor 2 receptor subunit alpha)
- CDKN1A (cyclin dependent kinase inhibitor 1A)
- KIF13B (kinesin family member 13B)
- CHN2 (chimerin 2)
- LIMS2 (LIM zinc finger domain containing 2)
- NPEPL1 (aminopeptidase like 1)
- PECAM1 (platelet and endothelial cell adhesion molecule 1)
- CREM (cAMP responsive element modulator)

Decreased expression (99):
- UNC13B (unc-13 homolog B)
- HIRA (histone cell cycle regulator)
- AP1G2 (adaptor related protein complex 1 subunit gamma 2)
- DDN (dendrin)
- SLC29A2 (solute carrier family 29 member 2)
- LRRC37A3 (leucine rich repeat containing 37 member A3)
- STK25 (serine/threonine kinase 25)
- ITPKB (inositol-trisphosphate 3-kinase B)
- NFE2L3 (NFE2 like bZIP transcription factor 3)
- RABEPK (Rab9 effector protein with kelch motifs)
- PLXND1 (plexin D1)
- CHRNA5 (cholinergic receptor nicotinic alpha 5 subunit)
- PFKM (phosphofructokinase, muscle)
- MINAR1 (membrane integral NOTCH2 associated receptor 1)
- LAMP5 (lysosome associated membrane protein 5)
- TWNK (twinkle mtDNA helicase)
- ADAMTS1 (ADAM metallopeptidase with thrombospondin type 1 motif 1)
- ENDOG (endonuclease G)
- RRP9 (ribosomal RNA processing 9, U3 small nucleolar RNA binding protein)
- BRD9 (bromodomain containing 9)
- MAP3K20 (mitogen-activated protein kinase kinase kinase 20)
- PPP3R1 (protein phosphatase 3 regulatory subunit B, alpha)
- WWC2 (WW and C2 domain containing 2)
- RPA4 (replication protein A4)
- ZNF428 (zinc finger protein 428)
- FKBP14 (FKBP prolyl isomerase 14)
- STUB1 (STIP1 homology and U-box containing protein 1)
- TNRC6B (trinucleotide repeat containing adaptor 6B)
- SMPD2 (sphingomyelin phosphodiesterase 2)
- CAPN5 (calpain 5)
- ADGRA3 (adhesion G protein-coupled receptor A3)
- ANKFY1 (ankyrin repeat and FYVE domain containing 1)
- ZNF253 (zinc finger protein 253)
- ZNF696 (zinc finger protein 696)
- LRP3 (LDL receptor related protein 3)
- FLT3 (fms related receptor tyrosine kinase 3)
- ALS2CL (ALS2 C-terminal like)
- BATF3 (basic leucine zipper ATF-like transcription factor 3)
- EXD3 (exonuclease 3'-5' domain containing 3)
- EIF2B3 (eukaryotic translation initiation factor 2B subunit gamma)
- SLC12A9 (solute carrier family 12 member 9)
- MICAL3 (microtubule associated monooxygenase, calponin and LIM domain containing 3)
- DENND2D (DENN domain containing 2D)
- ANXA2P2 (annexin A2 pseudogene 2)
- SLC39A14 (solute carrier family 39 member 14)
- SLC7A5 (solute carrier family 7 member 5)
- PRKG2 (protein kinase cGMP-dependent 2)
- SEMA3G (semaphorin 3G)
- BAHCC1 (BAH domain and coiled-coil containing 1)
- CCDC85C (coiled-coil domain containing 85C)
- CTH (cystathionine gamma-lyase)
- CBS (cystathionine beta-synthase)
- CDK6 (cyclin dependent kinase 6)
- NOL6 (nucleolar protein 6)
- SLC22A14 (solute carrier family 22 member 14)
- PUS7 (pseudouridine synthase 7)
- RAB3A (RAB3A, member RAS oncogene family)
- CHAC1 (ChaC glutathione specific gamma-glutamylcyclotransferase 1)
- HMGA2 (high mobility group AT-hook 2)
- EXOSC5 (exosome component 5)
- SCD5 (stearoyl-CoA desaturase 5)
- IFRD2 (interferon related developmental regulator 2)
- PRRG4 (proline rich and Gla domain 4)
- SPR (sepiapterin reductase)
- SLC27A5 (solute carrier family 27 member 5)
- MTA2 (metastasis associated 1 family member 2)
- ERN2 (endoplasmic reticulum to nucleus signaling 2)
- CA2 (carbonic anhydrase 2)
- EEF2KMT (eukaryotic elongation factor 2 lysine methyltransferase)
- PPP4R3B (protein phosphatase 4 regulatory subunit 3B)
- EIF4EBP1 (eukaryotic translation initiation factor 4E binding protein 1)
- SIGIRR (single Ig and TIR domain containing)
- IPO4 (importin 4)
- GUSBP3 (GUSB pseudogene 3)
- METTL8 (methyltransferase 8, tRNA N3-cytidine)
- FAM184A (family with sequence similarity 184 member A)
- ADAM23 (ADAM metallopeptidase domain 23)
- QTRT2 (queuine tRNA-ribosyltransferase accessory subunit 2)
- TIMM50 (translocase of inner mitochondrial membrane 50)
- NIP7 (nucleolar pre-rRNA processing protein NIP7)
- NOCT (nocturnin)
- CDR2L (cerebellar degeneration related protein 2 like)
- POLM (DNA polymerase mu)
- HNRNPA3P1 (heterogeneous nuclear ribonucleoprotein A3 pseudogene 1)
- METRN (meteorin, glial cell differentiation regulator)
- UBQLN4 (ubiquilin 4)
- CCDC6 (coiled-coil domain containing 6)
- NDUFAF4 (NADH:ubiquinone oxidoreductase complex assembly factor 4)
- ZNF551 (zinc finger protein 551)
- SLC3A1 (solute carrier family 3 member 1)
- TIMM22 (translocase of inner mitochondrial membrane 22)
- SPON2 (spondin 2)
- HSPBP1 (HSPA (Hsp70) binding protein 1)
- ZNF322P1 (zinc finger protein 322 pseudogene 1)
- SETD6 (SET domain containing 6, protein lysine methyltransferase)
- TERT (telomerase reverse transcriptase)
- HDHD5 (haloacid dehalogenase like hydrolase domain containing 5)
- HOPX (HOP homeobox)
- NAT10 (N-acetyltransferase 10)
